KLC1
Homo sapiens, Harmonizome dataset CM4AI KOLF21J CRISPRi Gene Perturbation Atlas

kinesin light chain 1. Conventional kinesin is a tetrameric molecule composed of two heavy chains and two light chains, and transports various cargos along microtubules toward their plus ends. The heavy chains provide the motor activity, while the light chains bind to various cargos. This gene encodes a member of the kinesin light chain family. It associates with kinesin heavy chain through an N-terminal domain, and six tetratricopeptide repeat (TPR) motifs are thought to be involved in binding of cargos such as vesicles, mitochondria, and the Golgi complex. Thus, kinesin light chains function as adapter molecules and not motors per se. Although previously named "kinesin 2", this gene is not a member of the kinesin-2 / kinesin heavy chain subfamily of kinesin motor proteins. Extensive alternative splicing produces isoforms with different C-termini that are proposed to bind to different cargos; however, the full-length nature and/or biological validity of most of these variants have not been determined. [provided by RefSeq, Jul 2008] (NCBI Entrez Gene Database, 3831)

Set type: gene perturbation
Association: gene-gene perturbation associations by differential expression of gene A following perturbation of gene B
Measurement: gene expression by RNA-seq

Increased expression (279):
DDX4, BRICD5, REP15, CLEC19A, FABP12, CD68, OTOP2, DLX2, CDH17, F11, NME5, MTTP, ARSI, ZBED6, TRIM74, QNG1, CPO, IGIP, PARP3, CRB1, CSTA, KASH5, CBLIF, GRM6, CHRNG,
VPREB3, SRPK3, NR5A1, SPAM1, TMEM100, TKTL1, OR2AG1, ZNF560, FOXA2, TM4SF20, OSGIN1, SH2D6, PKP1, MILR1, CCNB3, SLC25A45, TNFSF15, SKOR2, ADH1A, TLX2, TRUB1, KRT77, CPLX1, HLA-DPA1, SP9,
GSTT2, GJB7, KCNU1, NMUR1, TDO2, PANO1, CRYGA, TREML1, GYPB, SLC23A3, PECAM1, RBM6, TCAF2, ADAMTSL5, EDDM3B, ARRDC4, UBA7, DLX4, PNLDC1, LOC124909439, UGT2B4, UGT2B7, ABCA8, OSTN, CNGA4,
LTK, WDR93, GDF9, GPR88, SAMD11, SAA4, SBSN, SPATA25, ASB9, LOC124900192, SPMIP10, SPDYE8, PRRT1B, C20orf204, NFILZ, JAML, IRAG2, CD300LF, ZIC2, TAF9B, MUSTN1, ATP2B3, S100P, TAS2R39, FRMD7,
HNF4A, TSSK4, SBK3, CFHR4, TPBGL, LRRD1, TRIM60, SLC6A1, OR5B12, DUXB, HHEX, LIPF, CDSN, PIWIL3, APOBEC4, SH3TC1, RB1CC1, CYP3A4, ARF4, ZSWIM2, VSX2, IRF8, MAP1LC3C, NKX2-4, SLC46A3,
IL17REL, HUS1B, FIBIN, C22orf42, C2CD4D, PRR23A, VWA3A, DNTT, KISS1, KLK15, CATIP, CBX8, APOC2, NPHS2, ABCG8, SOWAHA, DNAH12, POF1B, GRK1, KCNS2, BTNL3, CRYBB3, RTBDN, PATE4, ZC3H11D,
UTS2R, SLC17A8, FAIM2, NAT2, KCNA1, ESPNL, FAM151A, SMPD1, SLC17A3, GOLGA8J, CFB, CRTAM, MYADML2, GSC2, GCGR, TH, ZC3H12D, ZGLP1, SYNE3, RASL11A, TPPP3, SIGLEC16, CTSW, BCL2L15, MOS,
ART4, PPP1R3G, ABRA, MAEL, PITX2, ANKRD30A, DCST1, APOL6, LAMP3, IRX5, CFAP221, ASCL3, AOC1, CLCA4, CEACAM21, TMPRSS13, IL37, FCGR3B, ALOX15B, ANXA2R, HIGD1C, ZMYND10, HSPB7, TMEM54, OSBPL11,
OR5A2, CHTF8, CCDC87, CD177, TEX261, CXXC5, SLC25A12, SLC31A1, SPECC1, LANCL2, EXOG, ACTN4, EGFLAM, INSL6, MEX3D, SLC6A8, ZNF850, PNKP, PLPPR1, ASTN1, SPATA31H1, MYOCOS, KPNA6, ZNF585A, ZNF446,
PGBD4, PLEKHF2, ZNF341, GPRIN1, GRHPR, PLXND1, C3, ZNF579, SMAD9, RABL3, CHSY3, MTO1, RUMY4, NEK2, ADPRS, GRIK2, CCDC59, CCDC6, TMEM106B, SETMAR, POLR3B, RNF145, SMTNL2, RGL3, KREMEN1,
ENOX2, TSSC4, MPRIP, TAP2, EPHA7, ATXN2L, MYLK4, ATF7, ZNF304, SGSM2, UBE2M, ODR4, KLF13, PCDH9, GSG1, HIRA, PRKG2, PAQR4, ABCA5, GTF3C5, H2BC12, MYCBP2, GLI1, TRA2B, WARS2,
FBXL2, TOP3A, IQSEC2, CHST4

Decreased expression (150):
CABCOCO1, TNFSF9, RPL23, MEDAG, VSTM2A, FGD2, ZFP3, ANPEP, PGAM2, CHAF1A, SLC26A8, CNTN5, ACSM3, PAPOLB, GP1BA, IGFBP7, SYPL2, RPL28, MR1, EDN1, C6orf118, MICAL2, NANOS3, CHADL, TMIE,
KCNJ8, HPR, ENPP6, PMFBP1, PSIP1, ABCG4, PTGER3, RPL35, UQCC2, TMPRSS11D, FGGY, ASCC2, CXCR2, EMILIN1, LOC122526780, MEPE, PCDHA11, PSPN, GSTZ1, ALDOB, PRELID3B, PRH2, PNLIPRP1, IKBIP, SLC2A9,
RPL6, DNMT1, FAM193B, CCPG1, RIMKLB, RAD23A, TAGLN, RPAP2, TFAM, ARFGAP1, PSMD13, UBA52, CCNE1, ADRA2A, CUTA, TMTC2, IFT22, MAPK8IP1, USP45, RPL13, CAVIN3, SAFB2, ERICH6, VPS37A, GPAA1,
SMC1A, MAK, MTAP, HYCC1, SYNRG, DEPDC1B, RCC2, COLEC11, ID1, DNAJC8, ARIH1, ARNT, SARM1, TPM3, GABRB2, RSPH9, MOSPD3, KLC1, GALNTL6, UNC119, DDOST, RPS10, NEBL, DUSP13B, IGSF6,
BMP4, RPS19, MCRS1, SNRPA, ANKAR, EYA1, DCAKD, SERF2, ZNF595, RNF130, ING3, POC1B-DUSP6, DDX5, FOXRED2, PLSCR2, ANAPC15, MID2, NINJ2, PEX13, RPL39, PHACTR2, RPL3, NKAIN2, ZNF687, PPIG,
CASR, ZYG11A, CHFR, TTC14, NANOGP8, ZBTB8A, RPAP1, TGFBR2, PRDX4, TIGD7, ZNF839, RPL27A, CLSTN1, MANBAL, ZNF385C, INHBA, HNRNPA3, ADAMTS12, COL9A1, PBX1, RPS21, MTA3, STK25, RPS6KA6, KITLG
